Organism: Homo sapiens
Source: Harmonizome dataset Tahoe Therapeutics Tahoe 100M Perturbation Atlas
Set type: drug perturbation
Association: gene-drug perturbation associations by differential expression of gene following drug perturbation
Measurement: gene expression by RNA-seq

Increased expression (100):
CXCL8, NAMPT, PDE4D, NFAT5, PTMA, KYNU, PLAUR, IFIT2, NKD1, KRT17, ENO1, PTPN12, SOD2, PGK1, CDH13, SCD, EZR, NDRG1, NPM1, BHLHE40, ADAM17, B2M, WNK1, STC1, ARL5B,
CLINT1, STRN3, SEPTIN7, EFNA5, BIRC6, KTN1, RPN2, GPRC5A, PTPN14, FHIP1A, RBM39, MIER1, HNRNPC, DDX1, SPARC, SETD5, RAB3GAP1, NAV1, PRKCSH, CSDE1, NAV2, PRRC2C, ESYT2, P4HA1, TXNIP,
RAP1B, NCOR1, EIF4G2, MYH9, RPL12, ANP32B, KMT2C, HSP90AB1, GAPDH, ITGB1, MAML2, ATRX, PARD3, PTEN, ACTR3, USP3, MARCHF6, DENND4A, HNRNPU, DCBLD2, ANKRD10, HUWE1, SYNGAP1, RPL19, MSN,
GLG1, PAN3, ELL2, SRP54, UBR5, S100A9, SPRED2, PDCD6IP, RBPJ, HELZ, ATP2C2, TPD52, ANKRD17, NCKAP1, RABGEF1, CD46, RLF, RNF149, FRY, COL6A3, TM9SF3, KIDINS220, KDM2A, FAF1, SEC31A

Decreased expression (100):
- HSP90AA1 (heat shock protein 90 alpha family class A member 1)
- FN1 (fibronectin 1)
- LMO7 (LIM domain 7)
- EGFR (epidermal growth factor receptor)
- AKAP12 (A-kinase anchoring protein 12)
- SEMA3C (semaphorin 3C)
- LAMC2 (laminin subunit gamma 2)
- ABHD17C (abhydrolase domain containing 17C, depalmitoylase)
- KDM5B (lysine demethylase 5B)
- HSPA5 (heat shock protein family A (Hsp70) member 5)
- MMAB (metabolism of cobalamin associated B)
- ATOSA (atos homolog A)
- SLC5A3 (solute carrier family 5 member 3)
- CEACAM5 (CEA cell adhesion molecule 5)
- HECTD1 (HECT domain E3 ubiquitin protein ligase 1)
- BACE2 (beta-secretase 2)
- KANSL1 (KAT8 regulatory NSL complex subunit 1)
- TXNRD1 (thioredoxin reductase 1)
- NR3C1 (nuclear receptor subfamily 3 group C member 1)
- SOX4 (SRY-box transcription factor 4)
- FBXO11 (F-box protein 11)
- RPL35A (ribosomal protein L35a)
- IFIH1 (interferon induced with helicase C domain 1)
- NALF1 (NALCN channel auxiliary factor 1)
- SQSTM1 (sequestosome 1)
- FLNB (filamin B)
- KCNMA1 (potassium calcium-activated channel subfamily M alpha 1)
- BTG1 (BTG anti-proliferation factor 1)
- LIMCH1 (LIM and calponin homology domains 1)
- ACTG1 (actin gamma 1)
- ANKHD1 (ankyrin repeat and KH domain containing 1)
- NPTN (neuroplastin)
- CD55 (CD55 molecule (Cromer blood group))
- XPR1 (xenotropic and polytropic retrovirus receptor 1)
- ITPR1 (inositol 1,4,5-trisphosphate receptor type 1)
- RERE (arginine-glutamic acid dipeptide repeats)
- CEACAM6 (CEA cell adhesion molecule 6)
- HSP90B1 (heat shock protein 90 beta family member 1)
- TRIO (trio Rho guanine nucleotide exchange factor)
- SLC2A13 (solute carrier family 2 member 13)
- MDM2 (MDM2 proto-oncogene)
- MMP12 (matrix metallopeptidase 12)
- GPHN (gephyrin)
- RALA (RAS like proto-oncogene A)
- TAOK3 (TAO kinase 3)
- MTUS1 (microtubule associated scaffold protein 1)
- ADM (adrenomedullin)
- SMURF1 (SMAD specific E3 ubiquitin protein ligase 1)
- FAT1 (FAT atypical cadherin 1)
- APP (amyloid beta precursor protein)
- TPT1 (tumor protein, translationally-controlled 1)
- STAU1 (staufen double-stranded RNA binding protein 1)
- LPP (LIM domain containing preferred translocation partner in lipoma)
- WSB1 (WD repeat and SOCS box containing 1)
- ARHGAP5 (Rho GTPase activating protein 5)
- IGFBP3 (insulin like growth factor binding protein 3)
- EPS8 (EGFR pathway substrate 8, signaling adaptor)
- ATF6 (activating transcription factor 6)
- GPBP1 (GC-rich promoter binding protein 1)
- ERBIN (erbb2 interacting protein)
- RABGAP1L (RAB GTPase activating protein 1 like)
- DIP2B (DIP2 acetate--CoA ligase B (putative))
- JAK1 (Janus kinase 1)
- ARID4B (AT-rich interaction domain 4B)
- RSAD2 (radical S-adenosyl methionine domain containing 2)
- SBF2 (SET binding factor 2)
- RUNX1 (RUNX family transcription factor 1)
- FNDC3A (fibronectin type III domain containing 3A)
- BPTF (bromodomain PHD finger transcription factor)
- RAB11FIP1 (RAB11 family interacting protein 1)
- MRPS6 (mitochondrial ribosomal protein S6)
- SMCHD1 (structural maintenance of chromosomes flexible hinge domain containing 1)
- ABL2 (ABL proto-oncogene 2, non-receptor tyrosine kinase)
- KATNBL1 (katanin regulatory subunit B1 like 1)
- ABI1 (abl interactor 1)
- CD44 (CD44 molecule (IN blood group))
- SFTPA2 (surfactant protein A2)
- SMYD3 (SET and MYND domain containing 3)
- ADAMTS6 (ADAM metallopeptidase with thrombospondin type 1 motif 6)
- MXD1 (MAX dimerization protein 1)
- AHNAK (AHNAK nucleoprotein)
- MEF2A (myocyte enhancer factor 2A)
- RNF145 (ring finger protein 145)
- PICALM (phosphatidylinositol binding clathrin assembly protein)
- ITGA2 (integrin subunit alpha 2)
- MYO1E (myosin IE)
- THSD4 (thrombospondin type 1 domain containing 4)
- RPL38 (ribosomal protein L38)
- RPS16 (ribosomal protein S16)
- DOCK5 (dedicator of cytokinesis 5)
- TBC1D8 (TBC1 domain family member 8)
- FAM13A (family with sequence similarity 13 member A)
- PATJ (PATJ crumbs cell polarity complex component)
- STAU2 (staufen double-stranded RNA binding protein 2)
- PTK2 (protein tyrosine kinase 2)
- SPDYA (speedy/RINGO cell cycle regulator family member A)
- RAB10 (RAB10, member RAS oncogene family)
- ANO6 (anoctamin 6)
- YWHAB (tyrosine 3-monooxygenase/tryptophan 5-monooxygenase activation protein beta)
- SEMA5A (semaphorin 5A)

Gene list: (S)-Crizotinib_NCI-H2122
(S)-Crizotinib perturbation in NCI-H2122 cell line (Tahoe Therapeutics)
